Organism: Homo sapiens
Source: Enrichr library LINCS L1000 Chem Pert Consensus Sigs
Set type: genes differentially expressed after treatment with a drug or compound
Resource: https://maayanlab.cloud/sigcom-lincs/#/Download

Up-regulated or higher (233):
PHGDH CEBPB COLGALT2 BEX1 OARD1 COG7 CEBPG HDDC2 GMDS HSPA9 CLC LCK GFPT1 BLVRB GOT1 PCSK1 LONP1 PYCR1 GRIA2 SLPI CD69 LTF SLC7A11 CCNB1IP1 DMAC2L
ACOX2 SLC3A2 NMRK1 MS4A3 MTHFD2 HBD NQO2 ZNF91 MNDA S100P CLDN10 CTSG IFITM1 MRPS18B TSC22D3 ASS1 COL1A2 TOX BET1 XYLT1 KAZN CSTA PSPH SLC31A1 DNAJC12
NUPR1 MRPS16 SLC38A2 GRB10 HMOX1 KRCC1 TCEA1 BEX4 PGD JTB TIMM9 SPOCK2 IFRD1 S100A12 XPOT HAX1 CRYL1 PRDX2 ANK2 CREB3L1 ALDH6A1 COX7A2L VLDLR GSAP PDGFRA
XBP1 AGT CEACAM8 TCN1 MUC5B G0S2 TRIB3 SSR1 SEL1L3 SH3YL1 ITM2A E2F5 DDIT4 SIRT5 TMEM260 PITX1 EIF2S2 CXCL8 YME1L1 ELANE CHI3L1 PDE4DIP CANX GHITM GCLC
ERCC8 ARG1 COG5 TIMM44 POLR2G GYPC CHGB VEGFA EIF4EBP1 MUC5AC MOCOS SHMT2 ACP1 AKR1C2 ALDH1A1 CXCL12 STEAP1 HSPA13 SEMA3B CDH6 TMEM267 CLIC4 LRRC8D DDR2 AKR1C3
IFRD2 TMEM230 BHMT RGS1 EXOSC8 ALDH2 RSL24D1 CYP4F3 DEFA4 SSR4 NR4A2 STC2 TBL1X GALNT14 FKBP11 RPL10 MMP8 TALDO1 C1S SLC39A14 HMBS CFB TNFRSF11B INHBE DOK5
SLC7A1 DNAJB9 SCG2 TBC1D16 GATAD1 SLC2A10 SLC1A5 CXCL5 LMO4 CALB1 TCIM LETMD1 NID2 CCPG1 RNF187 RSL1D1 MSRB2 GTPBP2 HERPUD1 TMEM147 CTH AKR1B1 MAN1C1 ZFAND1 PSAT1
MPO ARHGEF2 DPH5 PDZK1IP1 RARRES1 ALG13 SLC43A1 CP ABCC3 NQO1 SLC38A1 SLC1A4 OGT LCN2 TSEN2 PFN2 RHOBTB3 NFIL3 AKR1B10 LY96 ASNS GALNT12 PREPL SLC7A5 SRPRB
BCAT1 COL3A1 TFPI2 GDF15 ALOX5AP NAMPT ALDH3A1 CST7 PCK2 CBS EIF5 SLC38A6 SMOX TMED10 EHF CRISP3 SST DDIT3 MUC16 CHAC1 SLC4A4 ATF4 COL6A3 VCAM1 LOX
CEMIP SELENBP1 TMEM47 RCN1 NXT1 POLR2I NRCAM VWA8

Down-regulated or lower (245):
SFTPB ACTN4 FOXM1 CDCA3 IER5 GPRC5B SWAP70 UBE2S CEMIP2 LDLR NTAN1 HOXC6 CRIP1 LIMS1 FASN NFIB PDGFC VAMP8 PTGER4 SYNM PKP1 TIMP3 PTHLH TMBIM1 CD70
CADM1 MT1E MSMO1 LTBP2 ATAD2 ADRB2 DLGAP5 CAVIN1 LAMC2 CCN1 CD9 TNNT1 SCGB1A1 SDC4 DNAJB2 KCTD12 DEGS1 IDI1 FILIP1L ACKR3 WEE1 CENPF HSPB1 COL4A2 MX1
NEDD9 TUBA4A HERC5 ARL6IP1 MYBL1 CCNA2 RHOB CD93 KRT8 NCAPG TACSTD2 BUB1 IFI27 COL4A1 TPX2 PTPRE TUBA1A ACAT2 HSPA4L SLC43A3 CES1 MICB AMIGO2 PHLDA2 LRP4
FLNA TUBB2A SPARC MKI67 RUBCN LYPD3 ELK3 COL10A1 EZR GPRC5A KIF11 VCL DMD ZNF185 CST6 KRT17 PNP PFKFB3 MYL9 MAP7D1 SC5D PDLIM3 HSPB8 SP110 MTUS1
PLK1 SFN LMO3 GPR161 EFEMP1 APOD STMN1 FGFR3 FEN1 MCAM TUFT1 TMT1A KRT15 F13A1 IFI6 FDPS CYP51A1 TBC1D9 ITGA5 DNAJA1 ARHGAP29 EMP2 TUBB3 DAAM1 HMMR
MYH11 GTSE1 RRM2 CCNG2 HSPH1 CLU TACC3 RTN2 HSPA6 NUSAP1 CDC20 SFTPC PDLIM4 CSRP2 SCGB2A2 AURKA BIRC5 RACGAP1 EBP KIF18B NDC80 CXCL14 EOGT TMSB15A SPAG5
CAV2 CBX1 CEP55 S100A10 KIAA0930 SPARCL1 SPOCK1 CSRP1 CCN2 SMS CCNB2 TRIP13 CKS2 TSC22D2 DES KIF23 ATP1B3 LAMP5 BARD1 SHCBP1 SDC2 CLEC2B ALOX15B RAMP1 MELK
PBK HSPA1A CENPU SPRR1B CRYBG1 MARCO KLF7 GLIPR1 LGALS1 KIF20A ATP10D TUBB4B NT5E ASPM TSPAN13 TBC1D1 EMP3 TPM1 SEMA3C FADS2 MATN2 TPM2 SFTPA2 PRC1 TAGLN2
KPNA2 NDRG1 KIF14 TK1 CTSV DIO2 KRT5 ERVMER34-1 DPYSL2 INSIG1 IGSF3 DRAM1 JPT1 MSN STK17A CLIC3 JUND ACSL3 NSDHL LSM5 TUBB6 HMGCS1 CAV1 REEP1 SQLE
KRT14 NEK2 ISG15 SLC2A6 TNFSF10 FDFT1 ILK LPL SMTN LPCAT1 FABP4 HJURP PDLIM7 HOPX RIPK4 AQP1 CCNF BAG3 PALLD KLF6

Gene set: Dabrafenib
